Perturbed factor: STAT1 (DataSet_02_23)
Species: Homo sapiens
Database: KnockTF
Method: differential expression after knockdown or knockout of a transcription factor or cofactor; direction is not given

Most changed genes, in the source's order (500):
EPHA4, EVPL, DAO, CNTN2, IRF5, SHROOM3, SFTPB, WWC1, MPO, BCAR4, ACTN3, DMKN, TRIM40, LAMA1, IHO1, TMPRSS3, CELSR1, PRODH, FLJ40194, LCK, KLK3, ARSI, ELAVL3, C16orf54, ADAMTS2,
ZNF385D, MYO1A, AP1M2, USHBP1, CP, BTNL2, SLC23A1, SLC17A9, PAWR, SULF2, OR4N3P, PDE6G, SLC6A20, NID2, ANKK1, TSSK2, MAPK4, UST, MDS2, JCAD, LGI3, EPS8, NOVA1, CX3CL1, DUOXA1,
UGT1A8, PAK5, CYP4F8, GGT6, ABCB11, FCRL1, KCNE4, SHBG, CDH17, FMOD, USP29, CHIT1, CD163, RBP3, RARRES1, ASPG, DNAH7, KCNA4, NMUR2, AUTS2, TMEM132A, FGF9, RNF175, PLPP3, CTRB2,
DMRT2, DNAH11, CLEC5A, ATP2C2, PLD5, IGFBP3, MPP4, ACTC1, ADAMTS12, LOC284632, H2BC3, CBLN1, TMEM163, MUC21, CORIN, PCYT1B, DPYSL3, LRRC17, SLC25A47, PAX5, HMOX1, KIF2B, SOX30, SPEF1, MYCN,
EPHA5, A2M, RDH8, LCT, AZGP1, TFEC, GFPT2, TNS3, PTGDR, ZNF853, TMEM174, CABLES1, NPR1, LCTL, ITGAL, MAN1C1, ABHD12B, PPP1R1C, IRGC, ADA2, ZBTB16, LOC100130950, PSG5, EPN3, SOBP,
GPR18, DIPK2B, PLOD2, FBXW10, LOC400794, ADCY4, SLC22A11, C16orf89, PCDHGC3, SLC22A14, PLA2G10, COL16A1, PCNX2, CNTNAP4, PTPRD, PLA2G2F, HS3ST5, CPE, PPARGC1A, TACR1, SCN3A, TGFBR2, NAV2, ABCG4, ALCAM,
THSD4, KIRREL3, ENPP7, IGFL4, PTH2, PHF21B, SIGLEC1, WNT2, OLFML3, AIPL1, CD300LG, VWA3B, ADAMTSL1, PNMA2, CBLIF, GPR62, NTM, ERG, LINC03124, DSP, RIPK3, PSD3, DENND2D, PHETA2, HTR2B,
AQP7, ZNF470, FBXO16, CD6, SIPA1L2, ADORA3, PTGIS, OLAH, NLRP3, ATCAY, GIMAP8, APCDD1L, NLRP7, SECTM1, ZBTB20, OR4D9, IGSF9B, SUSD4, BNC2, KLK5, HTR3E, ZNF462, CRX, POU5F2, SLC9A7,
MACROH2A2, LHX2, PLA2G2D, EDAR, NDST4, ST8SIA2, PIK3R5, MAGED4, CYP4A22, CCDC27, SHISAL2A, ACSM5, SLC12A8, MYADML, KANK4, PRSS36, PSG11, CLMB, FAM3B, FGR, ANKRD1, CD300LB, SLC16A11, DGCR5, SLC26A7,
ARHGEF15, CDH18, OR10J3, PGLYRP2, UPB1, SORBS2, FGFR2, DRC11, CLIC6, ASB11, CHST15, FLJ45079, LINC02145, OR4F15, TAAR8, CLVS1, TMTC1, CABP1, LILRB4, NLRP12, HNF1A, KLHDC7A, TSPAN12, ZNF880, COL23A1,
MPPED2, FCN1, PLA2G4A, LRRN4, IFI44L, CXCL9, ADAD2, DDAH1, RBFOX3, ERBB4, OLFML1, SLITRK6, SRL, OPALIN, EPS8L3, PSORS1C1, IGFL2, GAB4, FER1L5, CCL14, CD96, COL5A1, NKX2-5, LTF, EDA2R,
FRMD4B, PDE3A, RAB17, HTR1D, LAMA3, FAM50B, ANKS1B, LILRB3, TBC1D30, TNNT2, MATN2, CPA1, LAIR1, SLC2A6, CGB7, HHLA2, PPP4R4, PLEKHG1, RAX, IL2RA, ASB15, ARHGAP36, CHRNB3, DOCK1, ABTB3,
CNTNAP5, FRZB, NPTX1, OR7A17, OLFML2A, GJA4, SLC6A17, ZNF860, PRAMEF17, DCAF8L1, LAMC3, PFN2, ZNF727, ABCG2, NOX5, ALDH1A3, ROR1, NWD1, ACMSD, CYP24A1, FAS, TFAP2C, ZBP1, ADAM30, COL2A1,
OR51E2, TNP2, GLDC, KCNE1, PCDHA5, NR2E3, GPR4, CPA4, C1orf210, NLRX1, NGEF, TRPV3, MYOF, SPATA31J1, UPK3B, UPK2, OR11A1, NRXN1, VCAN, CCL22, DACT2, PKD1L2, RPGRIP1, MNX1, TNC,
SLC13A1, GHR, WNT5A, RGS13, ST18, PRDM9, MAP6, ZNF648, DPYD, PRTN3, RPLP0P2, DHRS9, MEFV, FADS6, MGLL, SPOCK1, WDFY4, PRDM14, CLDN2, EFR3B, FAM66B, ANG, MOBP, TTLL9, VSTM2L,
STAC2, FGD2, LALBA, GPX2, SEPTIN4, OTOP2, GCGR, TMEM37, GRM4, ARRDC5, NRXN3, LMO3, DMGDH, KLRG2, RNF186, NEDD9, SAG, TREML1, EPHA1, SLC6A4, C10orf67, CFAP276, HK3, OR2F2, MYL11,
DAZL, ATP10B, LDB3, POM121L9P, SLC7A10, TTC9, LMX1B, SEMA6D, TAAR6, NLGN4X, CAGE1, GOLGA6C, GBX2, LINC03042, SERPINB5, FRMPD2, TMEM151B, TACC2, DCX, TEX12, PDIA2, H3C1, PRPH2, MALL, TBC1D3B,
SIT1, RAD21L1, TRAF1, PPP1R1B, ABCG5, C1QTNF7, GDNF, KCNJ5-AS1, GPR171, PLCXD2, FGF1, TGM4, CPLX4, HUNK, ARHGEF10L, MYO1B, CIDEB, GPR17, RGR, BATF, CLEC3A, FAM20C, BTBD6, CCIN, RYR2,
TTC23L, HES2, NPPA, KIAA1217, CLEC10A, PCDH15, MYBPC2, OR4F6, YBX2, HOXA1, PLEKHG3, KCNC1, RAB19, DMP1, OTOA, HSF5, TUBA4B, TCL1A, ELN, SLC22A2, ARHGAP40, DSG1, EPHA2, CDYL2, PTGER4,
CHST6, ZNF682, GTF2A1L, ALDH8A1, YAP1, NRXN2, C9orf43, CSDC2, DOCK5, BEAN1, GCNT1, UTF1, SLC12A3, ADCYAP1R1, EFNB3, MAPK10, TECTA, PRMT8, CLIP4, IL17C, GDF5, PRDM5, SHISAL1, GPA33, XIRP2
